Organism: Homo sapiens
Source: Harmonizome dataset CMAP Signatures of Differentially Expressed Genes for Small Molecules
Set type: small molecule perturbation
Association: gene-small molecule associations by differential expression of gene following small molecule perturbation
Measurement: gene expression by microarray

Increased expression (99):
- ABCC4 (ATP binding cassette subfamily C member 4 (PEL blood group))
- ACVR1B (activin A receptor type 1B)
- ALPK1 (alpha kinase 1)
- AMPD3 (adenosine monophosphate deaminase 3)
- ANK3 (ankyrin 3)
- ARHGDIB (Rho GDP dissociation inhibitor beta)
- ART1 (ADP-ribosyltransferase 1)
- ARTN (artemin)
- B4GALNT1 (beta-1,4-N-acetyl-galactosaminyltransferase 1)
- BAAT (bile acid-CoA:amino acid N-acyltransferase)
- CACNA2D2 (calcium voltage-gated channel auxiliary subunit alpha2delta 2)
- CALML3 (calmodulin like 3)
- CAVIN1 (caveolae associated protein 1)
- CEP162 (centrosomal protein 162)
- CIC (capicua transcriptional repressor)
- CNNM2 (cyclin and CBS domain divalent metal cation transport mediator 2)
- COA1 (cytochrome c oxidase assembly factor 1)
- COL1A1 (collagen type I alpha 1 chain)
- CRABP1 (cellular retinoic acid binding protein 1)
- CRELD1 (CRELD disulfide isomerase 1)
- DYRK3 (dual specificity tyrosine phosphorylation regulated kinase 3)
- EFR3B (EFR3 homolog B)
- EML2 (EMAP like 2)
- EXOC7 (exocyst complex component 7)
- FBXL7 (F-box and leucine rich repeat protein 7)
- FGF2 (fibroblast growth factor 2)
- GAS7 (growth arrest specific 7)
- GOSR1 (golgi SNAP receptor complex member 1)
- GPC1 (glypican 1)
- GPT (glutamic--pyruvic transaminase)
- HAAO (3-hydroxyanthranilate 3,4-dioxygenase)
- HLA-J (major histocompatibility complex, class I, J (pseudogene))
- HOXD11 (homeobox D11)
- IDI2-AS1 (IDI2 antisense RNA 1)
- IL1RAPL2 (interleukin 1 receptor accessory protein like 2)
- IL4R (interleukin 4 receptor)
- IRAK4 (interleukin 1 receptor associated kinase 4)
- IRF1 (interferon regulatory factor 1)
- ITFG2 (integrin alpha FG-GAP repeat containing 2)
- ITGB4 (integrin subunit beta 4)
- LAMP1 (lysosome associated membrane protein 1)
- LHX6 (LIM homeobox 6)
- LOC729164
- LPIN1 (lipin 1)
- LRRFIP1 (LRR binding FLII interacting protein 1)
- LTBP4 (latent transforming growth factor beta binding protein 4)
- MAFB (MAF bZIP transcription factor B)
- MAN1C1 (mannosidase alpha class 1C member 1)
- MAP3K5 (mitogen-activated protein kinase kinase kinase 5)
- MAPK7 (mitogen-activated protein kinase 7)
- MFAP3L (microfibril associated protein 3 like)
- MRPL41 (mitochondrial ribosomal protein L41)
- MRTFA (myocardin related transcription factor A)
- MVD (mevalonate diphosphate decarboxylase)
- MYO9B (myosin IXB)
- MYOF (myoferlin)
- NAAA (N-acylethanolamine acid amidase)
- NCKIPSD (NCK interacting protein with SH3 domain)
- NDST1 (N-deacetylase and N-sulfotransferase 1)
- NF1 (neurofibromin 1)
- NF2 (NF2, moesin-ezrin-radixin like (MERLIN) tumor suppressor)
- NFE2L3 (NFE2 like bZIP transcription factor 3)
- NMT1 (N-myristoyltransferase 1)
- NPR2 (natriuretic peptide receptor 2)
- PART1 (prostate androgen-regulated transcript 1)
- PATZ1 (POZ/BTB and AT hook containing zinc finger 1)
- PDGFB (platelet derived growth factor subunit B)
- PDK2 (pyruvate dehydrogenase kinase 2)
- PIK3R5 (phosphoinositide-3-kinase regulatory subunit 5)
- PIP5K1A (phosphatidylinositol-4-phosphate 5-kinase type 1 alpha)
- PIP5K1C (phosphatidylinositol-4-phosphate 5-kinase type 1 gamma)
- PLA2G3 (phospholipase A2 group III)
- PLCH1 (phospholipase C eta 1)
- PLPPR2 (phospholipid phosphatase related 2)
- PPP2R5C (protein phosphatase 2 regulatory subunit B'gamma)
- PRR5 (proline rich 5)
- RDH11 (retinol dehydrogenase 11)
- SCN1B (sodium voltage-gated channel beta subunit 1)
- SERHL2 (serine hydrolase like 2)
- SH3BP2 (SH3 domain binding protein 2)
- SLC13A3 (solute carrier family 13 member 3)
- SLC16A10 (solute carrier family 16 member 10)
- SLC24A1 (solute carrier family 24 member 1)
- SPACA9 (sperm acrosome associated 9)
- STAG3 (STAG3 cohesin complex component)
- TBXA2R (thromboxane A2 receptor)
- THBS3 (thrombospondin 3)
- TLE4 (TLE family member 4, transcriptional corepressor)
- TM4SF4 (transmembrane 4 L six family member 4)
- TNFRSF13B (TNF receptor superfamily member 13B)
- TNFRSF8 (TNF receptor superfamily member 8)
- TNK1 (tyrosine kinase non receptor 1)
- TRPC1 (transient receptor potential cation channel subfamily C member 1)
- UPK3B (uroplakin 3B)
- USB1 (U6 snRNA biogenesis phosphodiesterase 1)
- VIPR2 (vasoactive intestinal peptide receptor 2)
- ZBTB22 (zinc finger and BTB domain containing 22)
- ZFP36L2 (ZFP36 like 2 zinc finger CCCH-type)
- ZNF675 (zinc finger protein 675)

Decreased expression (99):
- NBAS (NBAS subunit of NRZ tethering complex)
- LRIG1 (leucine rich repeats and immunoglobulin like domains 1)
- PCSK7 (proprotein convertase subtilisin/kexin type 7)
- TMEM254 (transmembrane protein 254)
- C6orf47 (chromosome 6 open reading frame 47)
- NDUFA7 (NADH:ubiquinone oxidoreductase subunit A7)
- VEGFC (vascular endothelial growth factor C)
- KIF18A (kinesin family member 18A)
- HP1BP3 (heterochromatin protein 1 binding protein 3)
- THNSL1 (threonine synthase like 1)
- CHST7 (carbohydrate sulfotransferase 7)
- DUSP5 (dual specificity phosphatase 5)
- ROBO1 (roundabout guidance receptor 1)
- SLC25A13 (solute carrier family 25 member 13)
- PACSIN3 (protein kinase C and casein kinase substrate in neurons 3)
- FUT1 (fucosyltransferase 1 (H blood group))
- FLCN (folliculin)
- CLASP1 (cytoplasmic linker associated protein 1)
- HLA-DRB1 (major histocompatibility complex, class II, DR beta 1)
- BICRA (BRD4 interacting chromatin remodeling complex associated protein)
- CYP27B1 (cytochrome P450 family 27 subfamily B member 1)
- SECISBP2 (SECIS binding protein 2)
- MINDY1 (MINDY lysine 48 deubiquitinase 1)
- ZXDC (ZXD family zinc finger C)
- LOXL1 (lysyl oxidase like 1)
- WDR76 (WD repeat domain 76)
- MFSD11 (major facilitator superfamily domain containing 11)
- CLUHP3 (CLUH pseudogene 3)
- MAP9 (microtubule associated protein 9)
- ATF7IP2 (activating transcription factor 7 interacting protein 2)
- TOP6BL (TOP6B like initiator of meiotic double strand breaks)
- AGO3 (argonaute RISC catalytic component 3)
- LCP1 (lymphocyte cytosolic protein 1)
- ZNF250 (zinc finger protein 250)
- GIT1 (GIT ArfGAP 1)
- PPIP5K2 (diphosphoinositol pentakisphosphate kinase 2)
- THOP1 (thimet oligopeptidase 1)
- CCDC85C (coiled-coil domain containing 85C)
- DSN1 (DSN1 component of MIS12 kinetochore complex)
- ZNF180 (zinc finger protein 180)
- ZNF219 (zinc finger protein 219)
- NDE1 (nudE neurodevelopment protein 1)
- GTPBP2 (GTP binding protein 2)
- ZNF8 (zinc finger protein 8)
- P3H1 (prolyl 3-hydroxylase 1)
- PYGB (glycogen phosphorylase B)
- INO80D (INO80 complex subunit D)
- FAM184A (family with sequence similarity 184 member A)
- KIF14 (kinesin family member 14)
- TNRC6B (trinucleotide repeat containing adaptor 6B)
- RFTN1 (raftlin, lipid raft linker 1)
- SND1-IT1 (SND1 intronic transcript 1)
- TRIM25 (tripartite motif containing 25)
- LY6D (lymphocyte antigen 6 family member D)
- TCTN2 (tectonic family member 2)
- H2AC11 (H2A clustered histone 11)
- UBXN6 (UBX domain protein 6)
- PLCG2 (phospholipase C gamma 2)
- NUAK1 (NUAK family kinase 1)
- SLC36A1 (solute carrier family 36 member 1)
- LAMA3 (laminin subunit alpha 3)
- PNRC1 (proline rich nuclear receptor coactivator 1)
- SULT2B1 (sulfotransferase family 2B member 1)
- AKT1 (AKT serine/threonine kinase 1)
- ZNF273 (zinc finger protein 273)
- NBEAL2 (neurobeachin like 2)
- ZNF747 (zinc finger protein 747)
- SPHK1 (sphingosine kinase 1)
- F3 (coagulation factor III, tissue factor)
- RHOBTB1 (Rho related BTB domain containing 1)
- DSPP (dentin sialophosphoprotein)
- SMA4
- VPS33A (VPS33A core subunit of CORVET and HOPS complexes)
- DDX43 (DEAD-box helicase 43)
- PMM1 (phosphomannomutase 1)
- PCYT2 (phosphate cytidylyltransferase 2, ethanolamine)
- PACS1 (phosphofurin acidic cluster sorting protein 1)
- RBL1 (RB transcriptional corepressor like 1)
- SECTM1 (secreted and transmembrane 1)
- IL15RA (interleukin 15 receptor subunit alpha)
- WLS (Wnt ligand secretion mediator)
- TIMM50 (translocase of inner mitochondrial membrane 50)
- MTNAP1 (mitochondrial nucleoid associated protein 1)
- BCOR (BCL6 corepressor)
- HELZ (helicase with zinc finger)
- SLC20A2 (solute carrier family 20 member 2)
- C17orf75 (chromosome 17 open reading frame 75)
- RFNG (RFNG O-fucosylpeptide 3-beta-N-acetylglucosaminyltransferase)
- PDGFRL (platelet derived growth factor receptor like)
- ZNF263 (zinc finger protein 263)
- DENND4C (DENN domain containing 4C)
- DECR2 (2,4-dienoyl-CoA reductase 2)
- H2BC4 (H2B clustered histone 4)
- HAUS6 (HAUS augmin like complex subunit 6)
- WDR7 (WD repeat domain 7)
- GLS2 (glutaminase 2)
- AP1G2 (adaptor related protein complex 1 subunit gamma 2)
- STBD1 (starch binding domain 1)
- TPST1 (tyrosylprotein sulfotransferase 1)

Gene list: dexamethasone-6271
